FOXE3
Homo sapiens, CM4AI KOLF21J CRISPRi Gene Perturbation Atlas, Harmonizome

Up-regulated genes (241):
CLCNKA, CLEC12A, OR10K2, PITX1, BPIFC, SIX3, SNAI2, SLC31A2, PRPF40B, LCNL1, NANOS3, TMOD4, BRDT, MMP20, DGKZ, H4C15, SPNS2, ASPHD1, SLC17A3, TOGARAM2, OTOP1, FBXO3, DUSP29, LRRCC1, MAMSTR,
MYOCOS, POLR1G, SERPINA10, RGS21, UBXN10, TCP11, OR10G7, GMPR, STAM2, MATN1, CSTL1, FSHR, NOTCH2NLB, CSDE1, CSNK1E, COMMD1, ZNF628, GPR22, TNR, PLK5, TNFRSF13B, NPPC, ADORA1, DAPL1, LRRC14B,
OR1D2, TMEM191B, MYRFL, ARSF, TNFAIP3, FAIM2, NKAIN1, CDKN2C, NFIB, CATSPERZ, HNF4A, MAP4K2, HVCN1, CELA2B, TBXT, SSTR1, CCL27, GCNT3, MAGEA12, PTGER4, ZC2HC1B, UQCC4, C11orf86, ISG20L2, CHSY1,
CABS1, HLX, ACKR2, ANKRD30B, PGAM4, STX6, CD180, PSG3, HMX3, METTL2B, PCYT1B, OCSTAMP, HTR6, GDF10, SIM1, TEX38, MEIG1, OR11G2, HES7, OPRM1, REP15, PTPRH, LY6G6D, LOC107986837, FCHO2,
SPDEF, EMCN, NUTM2A, TMIGD1, ORM2, CYTH1, PLPP4, B4GALNT1, HNRNPLL, SPINK13, RSBN1L, PRR23A, BMX, MEIOSIN, SPDYE11, COL15A1, TEX53, ADCY4, ATOH7, WNT3A, PAX5, SDSL, RSPO1, GLP1R, OR51M1,
ZBTB2, IL11RA, RCC1L, WBP2NL, CFAP300, KCNK15, IP6K3, NLRP6, AQP7, TMEM268, NAPSA, AQP8, MISP3, SPATA13, RGS3, ZNF461, SUPT7L, PSORS1C1, SFXN3, SV2B, ADA2, GGT6, WNT9B, AADACL3, LRRC26,
RAG1, CKM, FPR2, ACSS3, PNKD, SKOR2, ABI3BP, NT5DC1, CCR1, CT55, MSANTD1, OR2A7, CPLX3, LAMB4, CDH17, ALDH3B1, GRIA2, ERVFRD-1, CIMIP3, NPAS4, PCDHA2, PSD2, HAUS5, LIF, CXCL2,
NXPH4, RUFY4, ADAD2, OLIG3, SPINT3, PNOC, PCDHB13, DQX1, SPA17, MS4A10, ADORA3, RASD2, GNG8, DICER1, DIRAS2, TXNDC8, CSF1R, REM1, SCUBE2, CLNK, C11orf96, CLEC2D, CFB, CXCR4, CAPNS2,
CMKLR1, COX6B2, KLHL1, VGLL4, GDF15, TMEM151A, UPK3B, MTMR3, OCIAD1, SERPINB4, ANXA8, FBXO39, HLCS, SPRR2F, LRRK2, RGS13, F7, RHAG, NLRC4, PLXND1, SLC39A5, NRDE2, ACSS2, EFCAB12, TEKT1,
OR2L2, SLC25A31, TCAF2, PCDHA6, PLA2R1, RIIAD1, FLRT3, TAF9B, B3GNT8, CAMK2D, PDE6A, NR0B1, CPNE9, PAN3, LMNTD1, HLA-DQA1
